BRD-A22032524_Amlodipine_MCF7_6.0_h_10.0_um
Homo sapiens, Harmonizome dataset LINCS L1000 CMAP Signatures of Differentially Expressed Genes for Small Molecules

Set type: small molecule perturbation
Association: gene-small molecule associations by differential expression of gene following small molecule perturbation
Measurement: gene expression by L1000 assay

Increased expression (29):
1060P11.3, ACKR3, AUTS2, BMP2, CTNND1, EGLN3, ELF5, ENO1, FARP1, FCER1A, HMGCS1, IFNAR1, INSIG1, KIT, NEBL, NFKB2, NFKBIB, NIBAN1, PNMA2, RRAGD, SDC2, SNX7, SPINT1, SQLE, SRD5A1,
TMEM45A, TOPBP1, TOX3, TRIM29

Decreased expression (44):
- CYP1B1 (cytochrome P450 family 1 subfamily B member 1)
- LTF (lactotransferrin)
- ALDH1A1 (aldehyde dehydrogenase 1 family member A1)
- CLEC11A (C-type lectin domain containing 11A)
- TGM2 (transglutaminase 2)
- CDC20 (cell division cycle 20)
- IRS2 (insulin receptor substrate 2)
- CLCA1 (chloride channel accessory 1)
- PLAUR (plasminogen activator, urokinase receptor)
- ITGAE (integrin subunit alpha E)
- PRKAR2B (protein kinase cAMP-dependent type II regulatory subunit beta)
- PLA2G2A (phospholipase A2 group IIA)
- TFPI2 (tissue factor pathway inhibitor 2)
- CANT1 (calcium activated nucleotidase 1)
- SERPINE2 (serpin family E member 2)
- CLEC2B (C-type lectin domain family 2 member B)
- FN1 (fibronectin 1)
- KANK2 (KN motif and ankyrin repeat domains 2)
- TFPI (tissue factor pathway inhibitor)
- LUC7L3 (LUC7 like 3 pre-mRNA splicing factor)
- TATDN2 (TatD DNase domain containing 2)
- C3 (complement C3)
- LHFPL6 (LHFPL tetraspan subfamily member 6)
- EML3 (EMAP like 3)
- LGALS1 (galectin 1)
- IFI27 (interferon alpha inducible protein 27)
- FKBP11 (FKBP prolyl isomerase 11)
- MAF (MAF bZIP transcription factor)
- BST2 (bone marrow stromal cell antigen 2)
- PSPH (phosphoserine phosphatase)
- CCNB2 (cyclin B2)
- LDHB (lactate dehydrogenase B)
- GALNT12 (polypeptide N-acetylgalactosaminyltransferase 12)
- MRPS16 (mitochondrial ribosomal protein S16)
- SFRP4 (secreted frizzled related protein 4)
- DFFB (DNA fragmentation factor subunit beta)
- PMEPA1 (prostate transmembrane protein, androgen induced 1)
- SCAND1 (SCAN domain containing 1)
- RARRES1 (retinoic acid receptor responder 1)
- LTBP3 (latent transforming growth factor beta binding protein 3)
- F3 (coagulation factor III, tissue factor)
- DLD (dihydrolipoamide dehydrogenase)
- ABCA8 (ATP binding cassette subfamily A member 8)
- SPARCL1 (SPARC like 1)
